# Resmetirom

Organism: Homo sapiens
Source: Harmonizome dataset DeepCoverMOA Drug Mechanisms of Action
Set type: drug perturbation
Association: gene-small molecule associations by differential expression of gene following small molecule perturbation
Measurement: protein expression by mass spectrometry

High expression (95):
- LMOD1 (leiomodin 1)
- TRIM39 (tripartite motif containing 39)
- TSPOAP1 (TSPO associated protein 1)
- STMN1 (stathmin 1)
- ADGRG6 (adhesion G protein-coupled receptor G6)
- MYO15B (myosin XVB)
- TPM4 (tropomyosin 4)
- POLE4 (DNA polymerase epsilon 4, accessory subunit)
- CDK2AP1 (cyclin dependent kinase 2 associated protein 1)
- PARK7 (Parkinsonism associated deglycase)
- FRMPD3 (FERM and PDZ domain containing 3)
- TMOD1 (tropomodulin 1)
- FKBP14 (FKBP prolyl isomerase 14)
- TPM3 (tropomyosin 3)
- TANK (TRAF family member associated NFKB activator)
- BLOC1S5 (biogenesis of lysosomal organelles complex 1 subunit 5)
- FUBP1 (far upstream element binding protein 1)
- TTLL4 (tubulin tyrosine ligase like 4)
- KHSRP (KH-type splicing regulatory protein)
- RNF126 (ring finger protein 126)
- SUMF2 (sulfatase modifying factor 2)
- PRDX3 (peroxiredoxin 3)
- STMN2 (stathmin 2)
- PNPO (pyridoxamine 5'-phosphate oxidase)
- SOD1 (superoxide dismutase 1)
- SPTBN4 (spectrin beta, non-erythrocytic 4)
- CHCHD4 (coiled-coil-helix-coiled-coil-helix domain containing 4)
- PFN1 (profilin 1)
- MSL3B (MSL complex subunit 3B)
- TPM2 (tropomyosin 2)
- RABEP1 (rabaptin, RAB GTPase binding effector protein 1)
- MTRES1 (mitochondrial transcription rescue factor 1)
- GTSF1 (gametocyte specific factor 1)
- H2BC18 (H2B clustered histone 18)
- H2AZ1 (H2A.Z variant histone 1)
- TPM1 (tropomyosin 1)
- LZIC (leucine zipper and CTNNBIP1 domain containing)
- IGBP1 (immunoglobulin binding protein 1)
- PTMA (prothymosin alpha)
- ZYX (zyxin)
- SF3B4 (splicing factor 3b subunit 4)
- CCS (copper chaperone for superoxide dismutase)
- AKT1S1 (AKT1 substrate 1)
- ZNF503 (zinc finger protein 503)
- MYL3 (myosin light chain 3)
- IKBKG (inhibitor of nuclear factor kappa B kinase regulatory subunit gamma)
- SNX3 (sorting nexin 3)
- PKM (pyruvate kinase M1/2)
- UBE2L6 (ubiquitin conjugating enzyme E2 L6)
- SGTA (small glutamine rich tetratricopeptide repeat co-chaperone alpha)
- PTMS (parathymosin)
- POLR3K (RNA polymerase III subunit K)
- BAG3 (BAG cochaperone 3)
- RNF115 (ring finger protein 115)
- CFAP36 (cilia and flagella associated protein 36)
- HPCAL1 (hippocalcin like 1)
- PSME1 (proteasome activator subunit 1)
- CBFA2T2 (CBFA2/RUNX1 partner transcriptional co-repressor 2)
- FKBPL (FKBP prolyl isomerase like)
- UBE2NL (ubiquitin conjugating enzyme E2 N like (gene/pseudogene))
- BCL9 (BCL9 transcription coactivator)
- ABCB4 (ATP binding cassette subfamily B member 4)
- IFT22 (intraflagellar transport 22)
- FDX1 (ferredoxin 1)
- ZNRD2 (zinc ribbon domain containing 2)
- STYK1 (STY kinase 1)
- FKBP1A (FKBP prolyl isomerase 1A)
- TTC1 (tetratricopeptide repeat domain 1)
- OSTF1 (osteoclast stimulating factor 1)
- ENC1 (ectodermal-neural cortex 1)
- CMIP (c-Maf inducing protein)
- GLRX (glutaredoxin)
- RPS7 (ribosomal protein S7)
- GAPDH (glyceraldehyde-3-phosphate dehydrogenase)
- SUPT7L (SPT7 like, STAGA complex subunit gamma)
- CLIC1 (CLIC family member 1)
- CRCP (CGRP receptor component)
- VAPB (VAMP associated protein B and C)
- YAE1 (YAE1 maturation factor of ABCE1)
- UBR7 (ubiquitin protein ligase E3 component n-recognin 7)
- DERPC (DERPC proline and glycine rich nuclear protein)
- SKA3 (spindle and kinetochore associated complex subunit 3)
- FGFR1OP2 (FGFR1 oncogene partner 2)
- UQCRB (ubiquinol-cytochrome c reductase binding protein)
- PRF1 (perforin 1)
- PDCD5 (programmed cell death 5)
- COA6 (cytochrome c oxidase assembly factor 6)
- RPS12 (ribosomal protein S12)
- NDUFV2 (NADH:ubiquinone oxidoreductase core subunit V2)
- AK2 (adenylate kinase 2)
- AKAP6 (A-kinase anchoring protein 6)
- HSCB (HscB mitochondrial iron-sulfur cluster cochaperone)
- IFI30 (IFI30 lysosomal thiol reductase)
- XTBD1 (XRN2 binding domain containing 1)
- PPP1R14B (protein phosphatase 1 regulatory inhibitor subunit 14B)

Low expression (100):
ATXN1, ZG16B, POMT1, AZGP1, ATP2A1, ABTB1, KRTCAP3, GMCL2, LAPTM4A, CALHM2, CYP4V2, CACNA1A, TC2N, DPP8, CBY1, TANC2, CHKB, SNCA, FAM117B, ZNF672, TRIB3, PHF1, AGPAT4, SLC41A1, ZNF33A,
DNAH9, ETV6, CPLANE1, PBX3, ANKS6, CYP24A1, MRPL34, PREX1, DMD, ESYT2, NRIP1, FAM133A, CES3, RNF130, ZNF761, SCAMP4, SLC61A1, PIP, NR1D2, ARL6IP6, TRAK1, FAN1, COX11, SYPL1, YAF2,
CPEB2, LPIN2, VWA3B, RNF145, THAP9, ZNF776, ACAP3, LRRC49, RASSF8, PCBP4, CFAP410, SLC2A4RG, PLD6, RNPEPL1, VMA21, CBLB, CRIP2, TSEN15, CHST15, FAT2, CHRNA5, DXO, PSMG4, PGPEP1, ELAPOR2,
TOR2A, KCTD6, CCNQ, DAPK2, TEN1, DNAJB5, EFNB2, FGGY, ENTPD2, ZNF320, BMP8A, SLC49A4, ZNF12, PLEKHJ1, ZNF417, RAB26, BMP1, HMGXB4, ITGB3BP, PPP1R3D, CLASP1, DET1, C6orf141, EFCAB14, EPB41L1

Link: https://pubchem.ncbi.nlm.nih.gov/compound/15981237
